# CRCGN015_MCF10A_48H:D19

Organism: Homo sapiens
Source: Harmonizome dataset Carcinogenome Chemical Perturbation Carcinogenicity Signatures
Set type: small molecule perturbation
Association: gene-small molecule perturbation associations by differential expression of gene following small molecule perturbation
Measurement: gene expression by L1000 assay

coumophos 97.26 um perturbation at 48 h in MCF10A (Carcinogenome)

Increased expression (9):
ACAA1 RAB31 CXCL2 HBA1 CXCL3 ILK HMGA2 DUSP6 WIF1

Decreased expression (34):
- MSMO1 (methylsterol monooxygenase 1)
- ENOPH1 (enolase-phosphatase 1)
- S100A8 (S100 calcium binding protein A8)
- SCYL3 (SCY1 like pseudokinase 3)
- TBC1D31 (TBC1 domain family member 31)
- TSC22D3 (TSC22 domain family member 3)
- PRR15L (proline rich 15 like)
- ZFP30 (ZFP30 zinc finger protein)
- UNKL (unk like zinc finger)
- FAT4 (FAT atypical cadherin 4)
- RRP1B (ribosomal RNA processing 1B)
- TTC27 (tetratricopeptide repeat domain 27)
- BMPR1A (bone morphogenetic protein receptor type 1A)
- TEX10 (testis expressed 10)
- ZFP37 (ZFP37 zinc finger protein)
- KCNC3 (potassium voltage-gated channel subfamily C member 3)
- GTF2A1 (general transcription factor IIA subunit 1)
- NDST4 (N-deacetylase and N-sulfotransferase 4)
- APLNR (apelin receptor)
- ACTR3B (actin related protein 3B)
- ELOVL6 (ELOVL fatty acid elongase 6)
- ADPRH (ADP-ribosylarginine hydrolase)
- BPIFA1 (BPI fold containing family A member 1)
- ENTR1 (endosome associated trafficking regulator 1)
- EDA2R (ectodysplasin A2 receptor)
- ELP4 (elongator acetyltransferase complex subunit 4)
- CERS1 (ceramide synthase 1)
- RPAP2 (RNA polymerase II associated protein 2)
- TMEM184C (transmembrane protein 184C)
- RPL39L (ribosomal protein L39 like)
- MSANTD2 (Myb/SANT DNA binding domain containing 2)
- FAM13A (family with sequence similarity 13 member A)
- BLTP1 (bridge-like lipid transfer protein family member 1)
- KRT14 (keratin 14)
